# Elf1 Reduces Ets Sensitivity GSE113485 2

Organism: Homo sapiens
Source: Enrichr library RNAseq Automatic GEO Signatures Human
Set type: genes differentially expressed between conditions of a GEO RNA-seq study

Up-regulated or higher (250):
ANXA6, OSBP2, CCDC86, L1CAM, UPP1, TRMT1, DUSP4, UBASH3B, SSR3, DAP, NLN, FJX1, NOL6, GPR153, UAP1, CAV1, STK17A, MGLL, ITGA4, PRKAG2, RPS4Y1, MCL1, COL12A1, HSPA8, ANXA2,
EPCAM, SEMA3A, SNAPC1, MYADM, DCBLD2, KRT8, PTGER4, PUS7, SMTN, SLC43A3, EHD1, FHOD3, PHLDA1, LIMCH1, ANXA3, CAPN2, SQOR, EPHA2, ALDH1B1, DNMBP, HPCAL1, SLIT2, S1PR3, PRSS23, B3GNT3,
ADAM9, RBMS2, KLHL5, MTHFD1L, CLIP2, ITGB5, MARCKSL1, THBS1, PTPRG, NUDCD1, PTHLH, DPP9, PVR, MEST, ANXA1, PMEPA1, ASPH, ASAP1, GPATCH4, WNT7A, TFPI2, SMS, GAL, TINAGL1, LRRC59,
ETV4, NFE2L3, RAI14, TCF7L1, PROSER2, HAS3, BCL2L1, DPYSL3, ERRFI1, SH2D5, COL4A2, RHOF, FAM171A1, LRIG1, TGM2, IL1B, CD59, PADI3, CNN3, GEMIN5, SLITRK6, HSP90B1, THSD4, ICAM1, CCBE1,
LTBP2, FHL2, CAMK2N1, CMTM7, MEIOC, ARFGEF3, ANO1, RRP9, TXNDC5, TMEM156, MLPH, UGCG, PDIA4, PALM2AKAP2, PRR5L, ABCF2, LHX6, COTL1, PADI2, ACO1, ERG, STK10, NSMF, HMGA1, COL4A1,
POLR3G, HBEGF, MCFD2, TOP1, PPARG, PDE2A, ODC1, IER3, TSPAN5, ITGA3, INHBA, FOSL1, HSP90AA1, ARHGAP29, SPRY4, LPAR1, CAMK2B, TNFRSF8, STMN3, DUSP6, TSPAN18, PTK6, EBNA1BP2, PSD3, FOXA2,
VIM, ARHGAP18, NACC1, CDC42EP2, TLR4, SLC20A1, CLDN1, ST3GAL1, STX10, ARHGDIB, KRT80, HYI, FAM20C, KCNN4, SSBP1, ARL4C, NEK6, SMOC1, SEC14L2, CRIM1, PKN1, DDAH1, TM4SF1, ABLIM3, IPO4,
MICAL2, F3, MARCHF4, AOX1, MAP2K3, HSPD1, EIF4EBP1, TRIML2, RAB3B, TMSB4X, SOX9, CCND1, IL1A, EEF1A2, MBP, VOPP1, AKAP12, MYBBP1A, CCND2, FAM167A, SHROOM3, TGFA, ADAM8, DFFA, TGFBR2,
CENPV, FSTL1, ELFN2, KRT18, ENTPD2, CPPED1, BZW1, ABHD17C, SH2D3A, CACNB4, PHC2, HMGCS1, CTNNAL1, NALCN, SH3KBP1, ACSL4, DOCK5, ITGA2, NME1, AKT3, NNMT, GALNT10, DKK1, FGFBP1, AP1S3,
ANKRD33B, C2CD2, TOMM34, PXDN, SERPINE2, MALL, ZBTB38, DNAJA1, IGFBP7, FST, VEGFC, ALDH1A3, SUSD2, QSOX1, LYAR, ETV5, FAM107B, ENC1, C1QBP, INPP4B, PLK3, SMURF2, HMGA2, KCNMA1, CDH4

Down-regulated or lower (250):
ABLIM1, NOTCH3, ALDH2, DSC2, IMPA2, DSP, MRC2, IGFBP5, KLF13, MAOA, ALDH3B1, HERC5, DUOX1, FOS, ETNK2, ZNF185, ZBTB16, KREMEN1, DST, FILIP1L, DSC3, VAV3, PLAU, ARHGEF37, LYPD3,
AKR1C1, JUNB, SYNM, CA12, DSG3, PLA2G4F, ETS2, NPNT, MYH14, ANXA8, TIMP3, SLC22A23, IFIT3, CRABP2, ARID5B, ALDH3A1, TGFBI, ARSI, RXRA, FOSL2, NIPAL4, GCLC, PARP9, COL17A1, SPRR1B,
MMP28, HTRA1, KRT17, BCAM, IL1RN, STARD5, SELENBP1, GJB2, FAT2, IL22RA1, CCDC80, CELSR2, BMF, STON2, ADM, CALCOCO1, ZFP36, IL20RB, C1orf21, CES2, MCC, MARK1, NECTIN4, KRT10, SLC7A8,
ACAP3, MFSD2A, MAFB, STAT3, RIPK4, DLX3, FKBP5, CDKN1A, KLHL24, IFFO2, ECM1, SLC47A2, NDRG1, RALGDS, OAS3, IGFBP2, PLA2R1, MLLT11, NFASC, MYCL, ULK1, PITPNM3, GGT6, PDCD4, AQP3,
FTH1, EPHX1, ASF1B, KRT5, ADD2, SLC2A1, IFI44L, VANGL2, SGK1, PRXL2A, ST6GALNAC2, ELF3, ID1, NUPR1, PIK3R1, MR1, DUSP1, GSTA4, UNC5B, HES1, SAMHD1, RARG, XAF1, COL7A1, MPP2,
NHERF1, PHGDH, CDR2L, CLCA2, HR, JUN, MATN2, BGN, IFIT1, AHNAK2, CD24, SNCG, KRT6A, TINCR, IFITM1, SPARC, CXXC5, TRIM29, EGR1, VSIR, ID3, RHOB, OASL, NAV2, ADIRF,
IL6R, CRYBG2, MX1, LRP1, NEURL1B, PDK2, WNT10A, BICDL1, LOX, STAT1, CEL, MX2, ATP1A1, SESN3, IFIH1, BDKRB2, PKP1, TNFSF10, GNAO1, KLF5, HERC6, SAMD8, TACC2, RAPGEFL1, OAS2,
PIK3C2B, UPK3BL1, PNRC1, HARS1, TP53INP2, KRT14, CPE, BTG2, ZBTB7B, MTSS2, SERPINB13, PDE4DIP, RHOBTB3, ATP2B4, PRRG4, SH3RF2, TP73, MAST4, IRF9, S1PR5, LDB1, ASS1, KRT13, OLFML2A, OAS1,
ACSL1, TP63, SH3BGRL, LRP11, DDX60, PTEN, TGM1, ADRB2, EPHA7, IFI44, FABP5, RSAD2, COL1A1, EFS, PARP14, GLUL, CDKN2B, CAMK4, SH3PXD2A, TFCP2L1, STAT2, FGFR3, FXYD3, EHF, IFI6,
KRT4, KLK5, HSPB1, IGSF9, PBX1, PPP1R14C, ZNF750, VCAN, OTUD1, ZNF385A, INAVA, MSLN, PLCD1, MTSS1, NFE2L1, LY6D, SLC16A7, PERP, ALPP, KRT16, ANXA8L1, CD82, FGF11, CROCC, RAB7B

Study: GSE113485
